H1N1 DOID-0050211 human GSE27131 sample 514
Homo sapiens, Enrichr library Disease Perturbations from GEO

Study: GSE27131
Set type: genes differentially expressed in disease samples or models against controls
Resource: http://www.ncbi.nlm.nih.gov/geo/

Up-regulated or higher (427):
PLSCR1, GUCY1B1, H3C8, NDUFAF1, H4C4, DTL, ELOVL7, XBP1, SLC7A11, CTSL, CHIT1, AQP10, CEP97, H2BC11, UBE2J1, H3C12, MCEMP1, UQCRHL, PTTG1, KPNA2, PIWIL4, LGALSL, BUB1, GNG11, PSAT1,
SEC11C, ALOX12, UBE2T, CD151, IL1R2, H2BC9, MPO, H2BC7, PTGS1, H2AC12, MED12L, GPRC5D, TMT1B, ANKRD34B, CHCHD2, FBN1, IGK, WDHD1, MTHFD2, POLQ, S100A8, ARG1, IGHG1, OR6N1, TOP2A,
PNP, PGLYRP1, RNASE3, IFI27, MMP9, NLRC4, ITM2C, IGHV3-23, GPR84, CKS2, CCNE2, MELK, RPL36A, CD63, MAP2K6, CDC6, BST1, MAOB, HGF, TMEM258, HP, ATP5F1E, IFITM3, TMEM106C, CLEC5A,
KIF11, TICRR, MYB, CLTCL1, ELL2, PRKAR2B, HSP90B1, ORM1, HMGB2, IL18R1, QPCT, CAMP, ERH, DHFR, PF4, LILRA3, KIF15, ADAM9, SELP, H3C2, NME1-NME2, CRISP3, CEACAM8, MTARC1, MACIR,
H2AC14, FAM111B, H3C10, MZB1, HSPB1, STOM, CLIC4, LMAN1, IGLL5, MANSC1, HSP90AA2P, SPC25, IGLV6-57, CYSTM1, RAP1GAP, E2F7, SPARC, MYL6, ASPM, H4C6, RETN, H4C5, SOCS3, IGHV3-48, MRPL51,
PLOD2, H1-5, FCAR, SH3BGRL2, ANXA1, RRM2, NCAPH, NQO2, PF4V1, KIF14, DLGAP5, SLC44A1, CEACAM6, HSPA13, PCOLCE2, RIDA, H3C13, BRIP1, BRCA1, ANLN, H2BC21, PROS1, OR2B6, MPIG6B, C3AR1,
PBK, MCM10, RNU5E-1, JAM3, VBP1, IGKV3-20, H2AC11, DEPDC1B, CCNA2, TDRD9, H2BC4, KIF4A, YWHAH, EIF1AY, KIF23, TSPO, KREMEN1, OLFM4, SLC2A5, TXN, SUB1, PCLAF, KIF2C, CYP1B1, KNL1,
TBCA, SLPI, LMNB1, NOP10, ANKRD28, TPST1, ATP5MJ, IGHD, SPAG5, TRIB1, RNASE2CP, SERPINB10, APOBEC3B, SMC2, PAK6, H1-2, IGHG4, CYTOR, DEFA3, PTX3, NUSAP1, CLEC1B, CDKN3, IGHA1, GYG1,
CTSG, ITGB3, DRAM1, TFDP1, RUMY1, TRIP13, SLC22A4, GPR141, CARD17P, GMNN, BPI, CCNB2, RAD51AP1, PADI4, LCN2, DDIAS, NDUFB3, ABCA13, CEP55, CAV2, CCNB1, BAMBI, MMRN1, DYNLT5, GALNT14,
CD24, PECR, ARHGAP42, SUCNR1, ATP8B4, NEK2, MS4A3, GGH, PPBP, H4C3, S100A12, CIT, MYBL2, CTNNAL1, CYYR1, KIFC1, H2BC12L, HK3, RUMY4, FCER1G, FAM20A, SLC7A5, ATP5F1EP2, ATP2C2, ZNF215,
MAN1A1, H2BC5, GPR160, H2AC8, FCGR1CP, H4C15, OLR1, LTBP1, DNAJB11, H4C13, H3C7, FAR2, PDLIM1, S100P, VNN1, RPL26, MCM6, UGCG, SLC1A4, TLR5, TP53I3, ARHGAP18, CKAP4, SAMSN1, PLBD1,
HJURP, CDCA2, H2AC13, CMTM5, VSTM1, BCL2L15, RAB13, RPL10, H2AC16, LTF, H4C8, F5, CRISP2, GADD45A, SCFV, LDHA, PLK4, TPX2, PCNA, ELANE, H2AC15, RPS17, CEACAM1, FANCI, PSMB6,
H3C11, COX7A2, H4C14, PGRMC1, AURKA, EGF, HPR, H2BC8, LILRA5, COXFA4, MMP8, H3C1, MCM4, CENPF, IRAK3, NCAPG, CHEK1, RAD51, CA1, KCNE1, AHSP, NME2, ORC1, ANXA3, H2BC6,
ANKRD22, RAB32, CDC25A, NUF2, H4C2, HSP90AA1, TREML1, H2BC17, LGALS1, UPP1, FAM151B, ECT2, CLSPN, CLU, OLAH, TK1, H1-6, IGLJ3, HMMR, CDCA5, SLC26A8, CD177, ERG, PFKFB2, CENPI,
LIPN, CDK14, SF3B6, LRRN1, IGKC, NDC80, EPSTI1, DHRS9, CLEC4E, NCAPG2, SIGLEC5, PDIA4, RNASE2, CENPU, GRB10, S100A9, PLK1, ITGA2B, DDAH2, SHCBP1, EXO1, CST7, B4GALT5, CDC45, H2AC17,
H4C12, H2AC7, DACH1, H2BC12, PHGDH, EVI2A, IGHM, FOXM1, CD38, TCN1, MS4A4A, ESCO2, PCMT1, LSMEM1, ENTPD7, LAPTM4B, H2AC21, LSM3, MKI67, CR1, MAPK14, ARHGAP11A, PDGFC, FBXO5, H2AC18,
TUBG1, NMRAL2P, TNFAIP6, PRC1, DBI, E2F8, CD59, TTK, DEFA4, JCHAIN, UAP1, TNFRSF17, PSMA6, H2BC14, CLEC4D, CDK1, GINS2, TMTC1, GBA1, DHCR24, BMX, IRF4, LOC1720, H2AC4, RNASE1,
SLC27A2, CSTA

Down-regulated or lower (173):
ABCB1, ABCD2, ADA2, ADAM28, ADGRE3, ADGRE4P, ADGRG1, AHNAK, ALDH1A1, AMPD2, APOL3, ASCC2, BAG1, BCL2L1, BMPR1A, C1orf21, CAMK1D, CASS4, CBLB, CCR3, CCR4, CCR6, CD160, CD1C, CD2,
CD244, CD247, CD28, CD3E, CD3G, CD4, CD40LG, CD74, CD8A, CD96, CEP78, CPVL, CSF1R, CX3CR1, CXCR5, CYSLTR2, DCAF12, DENND11, DOCK9, DPP4, DTHD1, EEIG1, ELAPOR1, ELAPOR2, EPB41,
EPHA4, ESYT1, FAXDC2, FBXO7, FCER1A, FCRL3, FCRL6, FGL2, FLJ44896, FYN, GATA3, GBP4, GBP5, GCNT4, GCSAM, GNLY, GOLGA8A, GPR15, GPR174, GZMK, HBG2, HBZ, HLA-DMA, HLA-DMB, HLA-DPA1,
HLA-DPB1, HLA-DQA1, HLA-DRA, HLA-DRB3, HVCN1, IKZF2, IKZF3, IL2RB, IL7R, INPP4B, IRF8, ITK, KIR2DL2, KLF12, KLRB1, KLRC1, KLRC3, KLRC4, KLRC4-KLRK1, KLRD1, KLRF1, KLRG1, KLRK1, LGALS2, LRRN3,
LY9, MARCHF8, MBNL3, MCOLN2, MGC40069, MPEG1, MPZL2, MS4A1, MS4A7, MYBL1, NCALD, NELL2, NFATC2, NIBAN3, NMT2, NT5E, P2RY10, PARP15, PATJ, PDCD4, PDZK1IP1, PHOSPHO1, PID1, PLA2G7, PLEKHA1,
PRF1, PRKCH, PRKCQ, PRR5L, PSMF1, PTGDR, PTGER4, PYHIN1, RASGRF2, RASGRP1, RCAN3, RORA, RPS6KA5, SAMD3, SH2D1A, SH2D1B, SKAP1, SLC25A39, SLC4A7, SLFN12L, SMAD3, SNCA, SNORD45B, SNORD64, SPOCK2,
STAT4, STRADB, SULF2, SYNE2, TARP, TAS2R41, TC2N, TESPA1, TGFBI, TGFBR3, THEMIS, TIGIT, TMCC1, TMEM164, TMOD1, TRAF5, TRAJ17, TRANK1, TRGC2, TRGV5, VSIG1, YBX3, ZNF831
